Organism: Homo sapiens
Source: Harmonizome dataset LINCS L1000 CMAP Signatures of Differentially Expressed Genes for Small Molecules
Set type: small molecule perturbation
Association: gene-small molecule associations by differential expression of gene following small molecule perturbation
Measurement: gene expression by L1000 assay

Increased expression (48):
1060P11.3 AZGP1 BST2 CBR3 CCNG2 CEP57 CFI CHI3L1 CPE DDX17 DUSP1 DUSP22 DUSP6 EGR1 ETV1 FMO2 FRZB GABRP GPX3 H2AZ2 HES1 HMGB2 ID3 IGL JCHAIN
KRT15 KRT17 LPL MAOB MGP N4BP2L1 NFIB NR2F1 PAWR POSTN POU2AF1 PTN PTPRC RARRES2 RGS2 SCG5 SPRY1 SPRY2 TMPRSS3 TMT1A TSC22D3 TSPAN13 TXNIP

Decreased expression (35):
HSPA2 SRSF6 LAPTM4B F3 CXCL1 DHRS9 ADRB2 MICAL2 THBS1 ICAM1 FOSL1 PTGS2 HOXA10 DUSP14 TNC CHGB WNT5A TUBB2A CCND1 RAB2A YTHDF1 NRG1 KIFBP ETS1 ABCC4
MATN2 RRS1 CXCL8 ACKR3 CES1 MARCKS RELB GUCY1B1 HMGCR CDC42EP3

Gene set: BRD-K20285085_fostamatinib_HME1_3_h_1.11_um
